# CPC007 VCAP 24H-ncgc00183226-01-10.0

Organism: Homo sapiens
Source: Enrichr library LINCS L1000 Chem Pert
Set type: genes differentially expressed after treatment with a drug or compound
Resource: https://clue.io/

Up-regulated or higher (47):
ADH5 ASB1 BTN3A1 C2CD2 CCHCR1 CCL5 CD40 CD47 CD84 CD86 CDKL5 CHIC2 CLDN9 CRLF2 CYP2J2 DAXX DEGS1 EDA2R GRID2 HROB LYRM1 MAIP1 NOX1 NRG1 OXCT1
PLXDC1 PLXNA1 PPIG PRX PSME2 RBM15B RFPL2 RFX1 RGS5 RPN1 RRP8 SIKE1 SLC38A6 SLC3A2 SMYD3 SPINK2 SSTR3 STAT5B STX1A STXBP2 TIMM17B YJU2

Down-regulated or lower (10):
ING1, EDEM3, ACKR4, AKR1A1, STUM, IFT74, C6orf62, ALDH3B1, EPS8L1, AKIRIN2-AS1
